Gene list: Parachlorophenol
Species: Homo sapiens
Database: Enrichr library LINCS L1000 Chem Pert Consensus Sigs
Set type: genes differentially expressed after treatment with a drug or compound
Resource: https://maayanlab.cloud/sigcom-lincs/#/Download

Up-regulated or higher (247):
ABCA1, ABCA8, ADA2, ADGRG2, ADGRG6, ADH1B, ADO, AKAP12, ALDH3B2, ALOX15B, ALOX5AP, ANPEP, APH1A, APOC1, APOD, ARG1, ARHGEF6, ATP1A1, AZGP1, BAALC, BBOX1, BCAR3, BCHE, BPHL, BST2,
C1QB, CA12, CA2, CA6, CALML5, CAT, CCNB1, CCNG1, CD53, CDK6, CEBPA, CEP57, CHRDL1, CHST7, CKAP2, CNOT2, CP, CPA3, CRBN, CRIP2, CRK, CSRP2, CST7, CTBP1, CTSG,
CTSW, CX3CR1, DCHS1, DEFB1, DIRAS3, DNAJA3, DSC1, DSP, EFEMP1, EFHD1, ELAVL1, EPN2, ETNPPL, ETV5, F2RL1, FABP4, FABP5, FABP7, FAM107A, FBN2, FERMT2, FLG, FLT3, FNDC3B, FUT9,
GALNT10, GALNT6, GAREM1, GATA2, GATM, GCH1, GCNT1, GFAP, GLDC, GNE, GPM6A, GPM6B, GRAMD2B, HAL, HCLS1, HECA, HEY1, HGF, HMMR, HPGD, HSD17B2, HUWE1, IFI44L, IKZF1, IL13RA2,
IL2RG, IL7R, INSM1, IQGAP2, ITGA4, ITPKB, JAM2, JRKL, KLF9, KMT2A, KRT1, KRT14, KRT17, KRT2, KRT23, LAMA4, LMNB1, LMO2, LPL, LTF, LYVE1, MAB21L1, MACF1, MAOB, MAP1A,
MCCC2, MCM4, MCOLN1, MFAP3L, MFAP4, MFNG, MGLL, MLC1, MMRN1, MOXD1, MPC1, MPDZ, MRPS2, MT1M, MTUS1, MYBPC1, MZB1, NID1, NKG7, NRCAM, NRN1, NRP1, NUSAP1, OPN3, OPRPN,
OXTR, PADI2, PAPPA2, PAX6, PCLAF, PDPN, PDZD2, PHLPP1, PI3, PIAS1, PIK3R1, PIP, PIP4K2A, PLAAT4, PLAC8, PLCB1, PMP2, PMP22, POLD4, PPP2R3A, PRKCA, PRKX, PROM1, PRPF8, PSG5,
PTGER4, PTN, PTPRE, PTPRZ1, PTX3, PURA, PXDN, PXMP2, RAPGEF2, RASGRP1, RBP1, RDX, RECK, RGS17, RNASET2, RNF167, RPL36, RSL1D1, RUNX1, RUNX3, S100A7, S100A8, SALL2, SCGB1D2, SCGB2A2,
SCRG1, SERPINB3, SERPINB4, SIRPA, SLAMF1, SLC1A1, SLC1A3, SLC25A5, SLC2A5, SLC35D1, SNX7, SORL1, SOX11, SPINK1, SREK1IP1, SRPX, ST3GAL6, STAB1, STOM, STXBP2, SYNM, TBC1D2B, TCF12, TCN1, TDO2,
TENT5A, TGFBR2, TGFBR3, THBD, THBS4, TMEM100, TMEM255A, TMEM45A, TMSB15A, TMX4, TNC, TNFSF10, TNIK, TRAF3IP2, TRIM9, TSC22D4, TUBB2A, UGT2B28, UXT, VSIG4, YTHDF1, ZIC1

Down-regulated or lower (245):
ABCC5, ACOT9, ACP5, AFP, AHR, ANXA3, AP2B1, APOA2, ARG2, ARPP19, ASNS, ATF3, ATP6AP2, ATP6V0B, ATP6V1D, AVPI1, BANK1, BLNK, BLVRB, C2CD2, CAPZA2, CARS2, CAST, CCN1, CCND2,
CCT6A, CD27, CD83, CD9, CDC42EP3, CDC45, CDH1, CDK4, CDKN1C, CDS1, CEACAM6, CETN2, CHMP4A, CHN2, CHST15, CKB, CLDN3, CLEC4A, CLEC7A, CLIC4, COL10A1, COL16A1, COL1A2, COL4A3, COL5A2,
COL9A3, CPB1, CPVL, CSAD, CSTA, CTNNB1, CTSK, CXCL11, CXCL8, CXCL9, CYP1B1, CYP4B1, DHCR7, DUSP14, ECHS1, ECM1, EDNRA, EHF, EIF5A, ENPP1, EPCAM, EPHX1, EPS8, ESR1, ESRP1,
EXOSC4, FAM13A, FBXO21, FERMT1, FGG, FGL2, FILIP1L, FN1, FUCA1, GALNT3, GCAT, GDF15, GLO1, GNAS, GPD1L, GPNMB, GPRC5A, GULP1, HAT1, HERPUD1, HHEX, HLA-DMB, HOXC6, HPCAL1, HSPA1A,
HSPA6, HSPH1, ICA1, ID1, ID3, IDO1, IFT27, IFT57, IGFBP5, INPP1, INPP5A, INPP5F, ISL1, ISYNA1, KCNK3, KCNQ1, KIAA0753, KIF5C, LAMB1, LEF1, LEFTY1, LITAF, LSS, LXN, MAF,
MAFB, MANSC1, MAP7, MMD, MMP12, MMP9, MSLN, MSMO1, MYO5A, NEFH, NEU1, NFE2L3, NINJ2, NPC2, NPDC1, NPTX1, NQO1, NUDCD3, NUP58, NUPR1, OAT, ODC1, OLFM4, ORC1, ORC4,
P2RX5, PACSIN3, PAK1, PARM1, PCCA, PCP4, PDGFRL, PDPK1, PEA15, PERP, PEX11A, PFKM, PGAM1, PHLDA1, PHLDA2, PIR, PLBD1, PLEKHB2, PLOD2, PLS3, POLR1D, PPP3CA, PRAME, PRKCD, PRKD3,
PRR15L, PRR7, PTP4A1, PTPRD, PVALB, QPCT, RAI2, RDH11, RNF7, RPIA, RPS4Y1, RPS5, RRS1, RUBCNL, S100A6, SAT1, SEC23A, SELENBP1, SELENOP, SERPINE2, SERPINI1, SEZ6L2, SFRP4, SGK1, SGPP1,
SKAP2, SLC25A12, SLC2A3, SNX10, SNX13, SPAG1, SPATS2L, SQLE, SQSTM1, ST6GALNAC5, STEAP1, STX3, STXBP6, TACSTD2, TALDO1, TBC1D9, TBX3, TCL1A, TES, TESC, TFF1, TG, TGFBI, TGIF1, THBS1,
THY1, TM4SF1, TM7SF2, TNNT1, TOM1L1, TRIM37, TSC22D1, TSPAN4, TUBA1A, UBE2G2, UGCG, UPF3A, VDR, VOPP1, VSNL1, WFDC2, WSB1, WSB2, ZFP36L1, ZNF586
